Gene set: CPC019 HT29 6H-geldanamycin-10.0
Species: Homo sapiens
Database: Enrichr library LINCS L1000 Chem Pert
Set type: genes differentially expressed after treatment with a drug or compound
Resource: https://clue.io/

Up-regulated or higher (125):
- ABHD4 (abhydrolase domain containing 4, N-acyl phospholipase B)
- ACP1 (acid phosphatase 1)
- ACP2 (acid phosphatase 2, lysosomal)
- ACTN2 (actinin alpha 2)
- ADH1B (alcohol dehydrogenase 1B (class I), beta polypeptide)
- AGFG2 (ArfGAP with FG repeats 2)
- ATG4B (autophagy related 4B cysteine peptidase)
- ATP11B (ATPase phospholipid transporting 11B (putative))
- ATP2C1 (ATPase secretory pathway Ca2+ transporting 1)
- BSPRY (B-box and SPRY domain containing)
- C1orf56 (chromosome 1 open reading frame 56)
- C5 (complement C5)
- CASP1 (caspase 1)
- CBLL1 (Cbl proto-oncogene like 1)
- CCL25 (C-C motif chemokine ligand 25)
- CD40 (CD40 molecule)
- CD81 (CD81 molecule)
- CDHR1 (cadherin related family member 1)
- CENPC (centromere protein C)
- CFAP410 (cilia and flagella associated protein 410)
- CFH (complement factor H)
- CHST5 (carbohydrate sulfotransferase 5)
- CNTN1 (contactin 1)
- CPA4 (carboxypeptidase A4)
- CRISP3 (cysteine rich secretory protein 3)
- CRK (CRK proto-oncogene, adaptor protein)
- CZIB (CXXC motif containing zinc binding protein)
- DICER1 (dicer 1, ribonuclease III)
- DTX3 (deltex E3 ubiquitin ligase 3)
- EFNB1 (ephrin B1)
- EIF3A (eukaryotic translation initiation factor 3 subunit A)
- EML3 (EMAP like 3)
- ENSA (endosulfine alpha)
- EPAS1 (endothelial PAS domain protein 1)
- EPN2 (epsin 2)
- ERC2 (ELKS/RAB6-interacting/CAST family member 2)
- ERLIN1 (ER lipid raft associated 1)
- EZH1 (enhancer of zeste 1 polycomb repressive complex 2 subunit)
- FGA (fibrinogen alpha chain)
- FNBP1 (formin binding protein 1)
- FRS3 (fibroblast growth factor receptor substrate 3)
- FSCN1 (fascin actin-bundling protein 1)
- GADD45A (growth arrest and DNA damage inducible alpha)
- GDI2 (GDP dissociation inhibitor 2)
- GID8 (GID complex subunit 8 homolog)
- GPRASP1 (G protein-coupled receptor associated sorting protein 1)
- HSP90B1 (heat shock protein 90 beta family member 1)
- HSPH1 (heat shock protein family H (Hsp110) member 1)
- IGHM (immunoglobulin heavy constant mu)
- JUN (Jun proto-oncogene, AP-1 transcription factor subunit)
- KLHL21 (kelch like family member 21)
- LDAH (lipid droplet associated hydrolase)
- LOXL1 (lysyl oxidase like 1)
- MAPKAPK5-AS1 (MAPKAPK5 antisense RNA 1)
- MCOLN1 (mucolipin TRP cation channel 1)
- MELK (maternal embryonic leucine zipper kinase)
- MNAT1 (MNAT1 component of CDK activating kinase)
- MPC2 (mitochondrial pyruvate carrier 2)
- NOL3 (nucleolar protein 3)
- NPEPL1 (aminopeptidase like 1)
- NREP (neuronal regeneration related protein)
- OLFML2B (olfactomedin like 2B)
- OSER1 (oxidative stress responsive serine rich 1)
- PHGDH (phosphoglycerate dehydrogenase)
- PKP3 (plakophilin 3)
- PLS3 (plastin 3)
- PLSCR2 (phospholipid scramblase 2)
- PLSCR4 (phospholipid scramblase 4)
- PLVAP (plasmalemma vesicle associated protein)
- PLXDC1 (plexin domain containing 1)
- PLXNA1 (plexin A1)
- PLXNB1 (plexin B1)
- PODXL (podocalyxin like)
- POLD4 (DNA polymerase delta 4, accessory subunit)
- POLG2 (DNA polymerase gamma 2, accessory subunit)
- POLR3F (RNA polymerase III subunit F)
- POP5 (POP5 ribonuclease P/MRP subunit)
- PPP1R14B (protein phosphatase 1 regulatory inhibitor subunit 14B)
- PRB1 (proline rich protein BstNI subfamily 1)
- PRKAG2 (protein kinase AMP-activated non-catalytic subunit gamma 2)
- PRX (periaxin)
- PTK2B (protein tyrosine kinase 2 beta)
- RAD54L2 (RAD54 like 2)
- RASGRF1 (Ras protein specific guanine nucleotide releasing factor 1)
- REEP4 (receptor accessory protein 4)
- REG1CP (regenerating family member 1 gamma, pseudogene)
- RETREG2 (reticulophagy regulator family member 2)
- RFPL2 (ret finger protein like 2)
- RFX1 (regulatory factor X1)
- RIMS2 (regulating synaptic membrane exocytosis 2)
- RITA1 (RBPJ interacting and tubulin associated 1)
- RNASEH2A (ribonuclease H2 subunit A)
- RPA1 (replication protein A1)
- RPA2 (replication protein A2)
- RPL18 (ribosomal protein L18)
- RPL31 (ribosomal protein L31)
- RPL39L (ribosomal protein L39 like)
- SERPINB3 (serpin family B member 3)
- SIKE1 (suppressor of IKBKE 1)
- SLC22A1 (solute carrier family 22 member 1)
- SLC29A1 (solute carrier family 29 member 1 (Augustine blood group))
- SLC30A10 (solute carrier family 30 member 10)
- SLC35E2A (solute carrier family 35 member E2A (pseudogene))
- SLC38A6 (solute carrier family 38 member 6)
- SLC38A7 (solute carrier family 38 member 7)
- SLC3A2 (solute carrier family 3 member 2)
- SNAPC3 (small nuclear RNA activating complex polypeptide 3)
- SOD2 (superoxide dismutase 2)
- SOX11 (SRY-box transcription factor 11)
- SPACA9 (sperm acrosome associated 9)
- SPINK2 (serine peptidase inhibitor Kazal type 2)
- SPN (sialophorin)
- SPPL2B (signal peptide peptidase like 2B)
- SQLE (squalene epoxidase)
- SRC (SRC proto-oncogene, non-receptor tyrosine kinase)
- SRGN (serglycin)
- SRPK3 (SRSF protein kinase 3)
- SSTR3 (somatostatin receptor 3)
- STIMATE (STIM activating enhancer)
- TIGAR (TP53 induced glycolysis regulatory phosphatase)
- TMEM39B (transmembrane protein 39B)
- TPM1 (tropomyosin 1)
- UBE3B (ubiquitin protein ligase E3B)
- VEGFA (vascular endothelial growth factor A)
- ZNF586 (zinc finger protein 586)

Down-regulated or lower (26):
- ADAMTS7 (ADAM metallopeptidase with thrombospondin type 1 motif 7)
- AGXT (alanine--glyoxylate aminotransferase)
- AMDHD2 (amidohydrolase domain containing 2)
- ANKRD34C (ankyrin repeat domain 34C)
- ATP2B1 (ATPase plasma membrane Ca2+ transporting 1)
- BCLAF1 (BCL2 associated transcription factor 1)
- CARMIL1 (capping protein regulator and myosin 1 linker 1)
- CCDC81 (coiled-coil domain containing 81)
- CHRNG (cholinergic receptor nicotinic gamma subunit)
- CPNE3 (copine 3)
- ECPAS (Ecm29 proteasome adaptor and scaffold)
- EPB41L1 (erythrocyte membrane protein band 4.1 like 1)
- FAM149B1 (family with sequence similarity 149 member B1)
- FAM153A (family with sequence similarity 153 member A)
- FXYD7 (FXYD domain containing ion transport regulator 7)
- HS6ST1 (heparan sulfate 6-O-sulfotransferase 1)
- IFNA14 (interferon alpha 14)
- IPO7 (importin 7)
- LINC01565 (long independently transcribed non-coding RNA 1565)
- MTCL1 (microtubule crosslinking factor 1)
- NOS3 (nitric oxide synthase 3)
- NR3C2 (nuclear receptor subfamily 3 group C member 2)
- NUDT21 (nudix hydrolase 21)
- PLCB3 (phospholipase C beta 3)
- RAB3GAP2 (RAB3 GTPase activating non-catalytic protein subunit 2)
- ZNF148 (zinc finger protein 148)
